Set: BRD-K88198340_2-(6,6-dimethoxy-3-oxocyclohexa-1,4-dienylcarbamoyl)phenyl acetate GNFk-3_HT29_6.0_h_10.0_um
Species: Homo sapiens
Database: Harmonizome dataset LINCS L1000 CMAP Signatures of Differentially Expressed Genes for Small Molecules
Set type: small molecule perturbation
Association: gene-small molecule associations by differential expression of gene following small molecule perturbation
Measurement: gene expression by L1000 assay

Increased expression (71):
SERPINB2, JMJD6, IGKV4-1, CCN5, GRB10, DEFB1, SQSTM1, CXCL8, TNPO1, THBD, FOSL1, UPP1, PKP1, ADM, DDIT3, S100P, NOTCH3, 1060P11.3, PKIA, CTSL, ABCG2, HSPA6, PIR, CLU, CRISP3,
ATF3, IFRD1, XBP1, VWF, GCLM, HSPA1A, HSPB8, DNAJB9, LAGE3, UGDH, DNAJB1, IL1R2, CDKN1A, PBX1, PLIN2, CHI3L1, HMOX1, KLF4, RHOB, LHFPL2, GPM6B, SOX9, LAPTM4B, CD163, TNFAIP6,
DIO2, SAT1, NAMPT, HSPA5, PPP1R15A, DDIT4, EPAS1, NRCAM, DNAJB4, COL6A1, SOWAHC, PLPP3, BAG3, CD36, MAFB, HSPH1, FN1, TUBB2A, SFN, NIBAN1, PCOLCE2

Decreased expression (25):
- TBC1D9B (TBC1 domain family member 9B)
- CD24 (CD24 molecule)
- SHANK2 (SH3 and multiple ankyrin repeat domains 2)
- TIMM9 (translocase of inner mitochondrial membrane 9)
- B3GNT1
- JADE2 (jade family PHD finger 2)
- LUM (lumican)
- PROM1 (prominin 1)
- RGS13 (regulator of G protein signaling 13)
- PSIP1 (PC4 and SRSF1 interacting protein 1)
- PLCB4 (phospholipase C beta 4)
- MSL1 (MSL complex subunit 1)
- TXNL4A (thioredoxin like 4A)
- HOXA10 (homeobox A10)
- DGLUCY (D-glutamate cyclase)
- TNS3 (tensin 3)
- PLK1 (polo like kinase 1)
- SORL1 (sortilin related receptor 1)
- HLA-DQA1 (major histocompatibility complex, class II, DQ alpha 1)
- FARP1 (FERM, ARH/RhoGEF and pleckstrin domain protein 1)
- CCN1 (cellular communication network factor 1)
- GPD1L (glycerol-3-phosphate dehydrogenase 1 like)
- VCAN (versican)
- CCNB2 (cyclin B2)
- VSNL1 (visinin like 1)
